Organism: Mus musculus
Source: Enrichr library HDSigDB Mouse 2021
Set type: gene signatures collected for Huntington's disease research
Resource: https://www.hdinhd.org/

Genes (702):
Abcb9, Abhd12, Abi2, Ablim1, Acadsb, Acbd3, Acbd6, Ache, Acsl6, Actb, Actc1, Actn1, Actn2, Actn4, Actr1a, Adap1, Adck1, Add1, Add2, Adk, Agap3, Agfg1, Ago2, Ahcyl1, Ahsa1,
Ahsg, Aifm1, Akap7, Alb, Aldh6a1, Alyreffm7, Ambp, Angel2, Ankrd17, Anp32a, Aplp1, Apoa1, Apoe, App, Appl1, Aqp4, Araf, Arb2a, Arf5, Arfgap2, Arfip2, Arhgdia, Arhgef2, Arih1, Arl6ip5,
Armc1, Arpc3, Atcay, Atp1a1, Atp1a2, Atp1b2, Atp2a1, Atp2b1, Atp2b4, Atp6v0a1, Atp6v0a4, Atp6v0c, Atp6v1a, Atp6v1b1, Atp6v1b2, Atp6v1e1, Atp6v1e2, Atp6v1g2, B3gat3, Baalc, Basp1, Bax, Bcam, Bcap31, Bcl2l13,
Bclaf1, Blvra, Brd1, Brk1, Brms1, Brsk2, Bsn, Btbd8, C2cd2l, Cacng2, Cacng3, Cadm2, Cadm4, Calb1, Calm1, Calm2, Calm3, Camk2d, Canx, Cap2, Capn2, Capza2, Capzb, Carhsp1, Cars2,
Cask, Caskin1, Ccdc149, Ccdc177, Ccdc187, Ccdc92b, Ccsap, Cct6b, Cd34, Cdc37, Cdc42, Cdc42se2, Cdh13, Cdin1, Cdk4, Cdk6, Cdkn1b, Celsr3, Cenpu, Cep63, Cers1, Cers2, Chchd6, Chga, Chgb,
Chmp5, Chst14, Chtop, Ciao1, Ciapin1, Cisd1, Cldn11, Cldnd1, Clmn, Clstn1, Clu, Clvs1, Cmc2, Cmss1, Cnih4, Cnksr2, Cnp, Cnpy2, Cnrip1, Cntn3, Cops8, Cotl1, Cox6a1, Cplx1, Creld1,
Creld2, Crip1, Crk, Cryz, Csnk2b, Cspg5, Csrp1, Cst3, Ctbp1, Ctnnd2, Cttn, Cx3cl1, Cyb5b, Cyc1, Cyria, Cyth2, Czib, Dag1, Dbn1, Dbnl, Dctn1, Dcun1d2, Ddah2, Ddx17, Ddx19a,
Dennd1a, Deptor, Dgkb, Dlg1, Dlg3, Dlgap4, Dnaja2, Dnaja3, Dnajc5, Dnajc6, Dnm1l, Dnm3, Dnpep, Dnph1, Dpysl2, Dpysl4, Dpysl5, Drc7, Dtd1, Dync1i2, Dynll1, Dynll2, Dynlt3, Eef1a2, Eef1b2,
Eef1d, Eef1g, Ehd3, Ehmt2, Eid2, Eif1, Eif2b1, Eif3c, Eif3d, Eif4a1, Eif4h, Eif6, Elf3, Elmo3, Elmod1, Elp5, Epb41l1, Epha3, Epha4, Epha7, Ephb2, Ermn, Esd, Ewsr1, Exoc1,
Exoc4, Exog, Ezr, Fabp3, Fabp5, Faim2, Fam120a, Fam131b, Fam162a, Fastkd1, Fbxl16, Fhl2, Fkbp1a, Fkbp3, Fkbp7, Fmn2, Fnbp4, Frrs1l, Fscn1, Fus, Fut8, Fxyd7, G3bp1, Gabbr2, Gabra1,
Galnt6, Gap43, Gas7, Gch1, Gdap1, Ggct, Gldc, Gls, Glul, Gna14, Gnai1, Gnai3, Gnal, Gnas, Gnat2, Gnb2, Gnb4, Gne, Gng10, Golga1, Golgb1, Gon7, Gpc1, Gpm6a, Gpr162,
Gprin1, Gpsm1, Grb2, Grid1, Grik3, Grk2, Gse1, Gsg1l, Gsk3b, Gskip, Gsn, H2ax, Habp4, Hacd2, Hagh, Hbp1, Hdgf, Hebp1, Hibch, Hif1an, Hint2, Hip1r, Hmgb1, Hmgb2, Hmgcs1,
Hmox1, Hnrnpa1, Hnrnpa2b1, Hnrnpa3, Hnrnpdl, Hnrnpf, Hnrnph2, Hnrnpk, Hnrnpu, Homer1, Hook3, Hpcal4, Hsbp1, Hsp90aa1, Icam5, Igsf5, Igsf8, Immt, Isy1, Itpa, Itpka, Itsn1, Kank4, Kat7, Kcnd2,
Kcnj2, Kcnj4, Kctd10, Kdg4, Kdm7a, Kif21a, Kifbp, Kirrel2, Klhl25, Krt25, L1cam, Lage3, Lasp1, Letmd1, Lgals1, Lin7a, Lmbrd2, Lmna, Lmnb1, Lmnb2, Lpar1, Lrrfip2, Lsm12, Ltv1, Lxn,
Ly6h, Lyrm4, Lzts1, M6pr, Maip1, Manf, Map1a, Map2, Map3k15, Mapre3, Mapt, Mcee, Mcm4, Mef2a, Mesd, Mfsd6, Mga, Mink1, Mki67, Mob3c, Mob4, Mocos, Mog, Mpdz, Mpp2,
Mprip, Mrpl12, Mrpl24, Msra, mt-Nd3, Mt3, Mtmr1, Myadm, Myh10, Myh6, Myl12b, Myl3, Myl6b, Myo5a, Naa10, Nab2, Nadk2, Nae1, Nap1l4, Napa, Naxd, Ncam1, Ncam2, Ndrg1, Ndufa1,
Ndufa10, Ndufa3, Ndufaf2, Ndufb4, Ndufb5, Ndufb7, Ndufb8, Ndufs7, Ndufv2, Ndufv3, Nefm, Neu1, Nfam1, Ngef, Nhlrc1, Nhsl2, Nit1, Nln, Nme2, Nmt1, Nptn, Nsf, Nt5c, Nt5dc3, Ntrk2,
Nucb1, Nudt10, Nudt3, Numa1, Ogfrl1, Osbpl1a, Osbpl3, Otulin, Oxa1l, P3h4, Pak3, Pbp2, Pcdh1, Pcp4, Pcp4l1, Pcsk1, Pcsk1n, Pcyt1b, Pcyt2, Pdcd10, Pde1a, Pde7a, Pdp1, Pdxk, Pex11b,
Pex5l, Pfkfb4, Pgam2, Pgd, Phactr1, Phb2, Phpt1, Phyhd1, Phyhip, Phyhipl, Pin1rt1, Pip5k1c, Pkm, Plaa, Plppr4, Pmpca, Pnpo, Pou3f4, Ppia, Ppm1a, Ppm1e, Ppp1cc, Ppp1r12a, Ppp1r14bl, Ppp1r16a,
Ppp1r1a, Ppp1r9a, Ppp1r9b, Ppp2r2a, Ppp3ca, Ppp3cb, Ppp6r2, Prkcd, Prkcsh, Prodh, Prrt1, Prrt2, Psip1, Psmb1, Psmc1, Psmc4, Psmd2, Psmd3, Psmd5, Psmd9, Psme2, Pspc1, Ptk2b, Ptma, Ptprs,
Ptrhd1, Pura, Pygm, Pym1, Rab11a, Rab11fip2, Rab11fip5, Rab35, Rac3, Ranbp1, Rb1cc1, Rbm14, Rbm22, Rbm4, Rbm4b, Rbms1, Rbx1, Rcn2, Reep2, Reep5, Rel, Rell2, Rffl, Rhbdf1, Rhob,
Rims1, Rmdn3, Rnf141, Rnf214, Rock2, Rph3a, Rpl10-ps3, Rpl10l, Rpl15, Rpl32, Rpl37a, Rplp2-ps1, Rpn2, Rps20, Rps28, Rps6, Rtn3, Rtn4, S100a10, S100b, Sall3, Sardh, Scamp1, Scamp3, Scg5,
Scrn1, Sdc3, Sdcbp, Sdhaf1, Sec13, Sec14l5, Sec22b, Sec61b, Sec62, Seh1l, Sema6a, Septin3, Serbp1, Serpinc1, Set, Sez6l, Sf1, Sf3a2, Sf3b5, Sfpq, Sfr1, Sfswap, Sgta, Sh3bgrl3, Shroom2,
Sipa1l1, Sirpa, Slain1, Slc17a8, Slc1a2, Slc20a1, Slc24a2, Slc25a23, Slc35a3, Slc39a12, Slc4a10, Slc6a9, Slc8a2, Slit2, Smc5, Snap25, Snap29, Snap91, Snca, Sncb, Snph, Sparcl1, Spred2, Sptan1, Sptbn1,
Sptbn2, Srcin1, Srgap2, Srl, Srrm2, Srsf2, Srsf3, Sst, Stk32c, Stmn1, Stmn2, Strn3, Stum, Stx12, Stx1a, Stx1b, Stx7, Sumo3, Surf4, Sv2c, Svop, Synpo, Synrg, Taf2, Tango2,
Tars2, Tcea1, Tceal5, Terf2ip, Tex264, Tfg, Thrap3, Thsd4, Thyn1, Timcc, Timm10, Timmdc1, Tlcd4, Tle5, Tmed7, Tmem106b, Tmem121b, Tmem132b, Tmem256, Tmem9b, Tmpo, Tmsb10, Tmsb15a, Tmsb4x, Tmx1,
Tom1l2, Tph2, Tpm1, Tpr, Traf6, Trap1, Trappc2b, Trim2, Tsfm, Tspan2, Ttc19, Ttc9c, Ttyh1, Tub, Tubal3, Tubb1, Tubb3, Tubb4a, Tubg1, Txn2, Txnrd2, Ube2l3, Ubqln2, Uchl1, Uqcc2,
Uqcrc1, Uqcrfs1, Uqcrh, Uso1, Usp9x, Vamp2, Vamp4, Vapa, Vcan, Vgf, Vps26a, Vps33a, Vti1b, Vtn, Wasf1, Wasf3, Wasl, Wdr13, Wdr33, Ybx1, Yes1, Ywhab, Ywhae, Ywhag, Ywhah,
Zdhhc5, Zhx3

Gene list: Down-regulated Soluble Proteins In Cerebral Cortex Of 8 Wk R6/2 Mice PXD004973
